Organism: Homo sapiens
Source: Enrichr library LINCS L1000 Chem Pert
Set type: genes differentially expressed after treatment with a drug or compound
Resource: https://clue.io/

Up-regulated or higher (37):
- C6orf62 (chromosome 6 open reading frame 62)
- AMOT (angiomotin)
- GINS3 (GINS complex subunit 3)
- CDC6 (cell division cycle 6)
- FBXL12 (F-box and leucine rich repeat protein 12)
- ABCD1 (ATP binding cassette subfamily D member 1)
- HYOU1 (hypoxia up-regulated 1)
- ZNF83 (zinc finger protein 83)
- EMC8 (ER membrane protein complex subunit 8)
- NFIL3 (nuclear factor, interleukin 3 regulated)
- CBLL1 (Cbl proto-oncogene like 1)
- FZD9 (frizzled class receptor 9)
- BIRC3 (baculoviral IAP repeat containing 3)
- WIPF2 (WAS/WASL interacting protein family member 2)
- ICAM3 (intercellular adhesion molecule 3)
- DDB2 (damage specific DNA binding protein 2)
- APOD (apolipoprotein D)
- BEX4 (brain expressed X-linked 4)
- DPM3 (dolichyl-phosphate mannosyltransferase subunit 3, regulatory)
- HSPA13 (heat shock protein family A (Hsp70) member 13)
- RAB27A (RAB27A, member RAS oncogene family)
- CD81 (CD81 molecule)
- ZNF821 (zinc finger protein 821)
- ATF7IP (activating transcription factor 7 interacting protein)
- CYP2W1 (cytochrome P450 family 2 subfamily W member 1)
- PKIG (cAMP-dependent protein kinase inhibitor gamma)
- ASGR2 (asialoglycoprotein receptor 2)
- ABHD2 (abhydrolase domain containing 2, acylglycerol lipase)
- DNAJA2 (DnaJ heat shock protein family (Hsp40) member A2)
- HNF4A (hepatocyte nuclear factor 4 alpha)
- DCAF6 (DDB1 and CUL4 associated factor 6)
- BRCA2 (BRCA2 DNA repair associated)
- GTF2E2 (general transcription factor IIE subunit 2)
- BTF3P11 (basic transcription factor 3 pseudogene 11)
- FDPS (farnesyl diphosphate synthase)
- CASKIN2 (CASK interacting protein 2)
- NUDT7 (nudix hydrolase 7)

Down-regulated or lower (80):
ACSBG1, ACTG1, ACTL7B, ADAMTS7, AKR1B1, ALG6, ATG12, ATP11A, ATP2B1, B9D2, BAHCC1, BCL2L10, C2, CA4, CACNB1, CALU, CAPN10, CARMIL1, CCDC144A, CCL5, CCR9, CDC40, CDK17, CEP85, CLDN7,
COMT, DDIT4, DHRS7, DKK3, DMP1, DTNA, EFCAB11, EHMT1, EIF4E2, EPB41L2, FAM149B1, FERMT2, FNDC4, FOXO1, GPR137, HAVCR1, HDAC6, HNF4G, HNRNPAB, HTR5A, ITGB3BP, JPT2, LIMCH1, MNAT1, NALF1,
NPEPL1, NPHS1, NPHS2, NPRL3, NR4A2, NRIP3, NRXN2, P2RY14, PTMA, RBCK1, REEP4, REEP5, RELB, REX1BD, RPA1, RREB1, SCRN1, SH3BP5, SLC5A6, SOS2, SOX11, SPAG7, ST7, TCERG1, VARS1,
ZNF443, ZSCAN18, ZSCAN2, ZSWIM1, ZWILCH

Gene set: CPC018 HEPG2 6H-mek1/2 inhibitor-10.0
